Set: ARF6
Species: Homo sapiens
Database: Harmonizome dataset CM4AI KOLF21J CRISPRi Gene Perturbation Atlas
Description: ADP-ribosylation factor 6. This gene encodes a member of the human ARF gene family, which is part of the RAS superfamily. The ARF genes encode small guanine nucleotide-binding proteins that stimulate the ADP-ribosyltransferase activity of cholera toxin and play a role in vesicular trafficking and as activators of phospholipase D. The product of this gene is localized to the plasma membrane, and regulates vesicular trafficking, remodelling of membrane lipids, and signaling pathways that lead to actin remodeling. A pseudogene of this gene is located on chromosome 7. [provided by RefSeq, Jul 2008] (NCBI Entrez Gene Database, 382)
Set type: gene perturbation
Association: gene-gene perturbation associations by differential expression of gene A following perturbation of gene B
Measurement: gene expression by RNA-seq

Increased expression (228):
LBHD1, IGFL3, CELF3, TMEM176A, FABP1, FGL2, CELA3B, SLC35G6, NCF1, KRT20, TBX18, ALOX15, SCN2B, SLC22A16, MEP1A, ACR, GPR6, SLC6A18, ZACN, CSRP3, SLC6A1, MAP3K7CL, CDH5, OR10A2, TMEM191B,
ZNF808, LCN10, CLEC5A, MEIKIN, LGI3, HBZ, OXT, B3GNT6, BHMT2, ATOH1, MRC1, GTF2IRD2, BSX, CCL5, PAX4, LRG1, SSTR3, TNFSF10, MFAP5, ARHGAP11A, PLXNB1, SHCBP1L, CXCL2, CPLX1, OR1R1,
PLAAT4, DEPP1, TCIM, ASDURF, FYB1, CCDC9B, PRXL2A, SELP, ZNF726, AVPR1A, H2BC3, H1-8, SPMIP11, TEKTL1, LITAFD, LINC02268, IRF2-DT, GREP1, H4C12, H3C3, MYMK, H2AC1, ELOVL3, SLC1A7, C1QTNF9B,
CELA2A, S100B, CCR1, FAM186A, PLCB3, PTP4A1, TNFRSF14, TEX101, C1orf87, PCDHA3, BARX2, VCX3A, TMEM40, BDKRB1, LY6K, GAPT, ARL14EPL, DLK2, NPIPB8, LRRC71, STARD6, BLNK, RAB41, HMX3, PCDHGB4,
SLC32A1, C11orf16, FIBIN, ODF1, APBB1IP, NUPR1, MCCD1, IL40, KCNN4, IL19, MKRN3, HSPA1L, A3GALT2, ITGBL1, LRRC46, TMEM132D, DNAJB13, NOG, CLEC4C, CSTA, CST5, TESPA1, TEKT5, TEKT2, NYX,
NKX6-3, PCDHAC2, DDI1, ARHGAP40, LAMB4, CNGB1, DRC1, SLC18A1, FCER1G, CDH22, SH2D1B, HELT, DHH, ZNF80, THBD, ANKS4B, ZFP92, ZNF596, LSMEM1, BCL2L15, RGS7, CFI, OR3A1, PRRX1, RHOJ,
NUTM2B, GPR179, ANXA2R, TGM1, NUTM2A, CD34, TTC36, TMEM52B, AIPL1, NLRP3, PLIN4, LRRC31, LOXL4, PSMA8, LYZL4, KRTAP12-1, PRR15L, IL33, PRPF6, TBC1D28, STEAP4, ZMYND10, GAD1, DBX2, ANXA8,
XCR1, TGM6, PLA2G4E, SLC10A6, MMP13, EIF2B4, NDUFS7, TNS4, TTC27, ARMH1, GABRG2, SMARCAD1, SYCP1, FOXN4, MB, BOD1L1, CDK18, TMEM151A, SLC2A2, MRS2, BCL7C, RIMS4, MIPOL1, ZDHHC14, CHRNB2,
ADAM7, BIN1, MTMR1, GTSE1, CDH4, ADAM10, MAD1L1, MAPRE3, NOMO3, THAP6, MCRIP2, ENKUR, MACF1, SLC22A17, SPIN2B, NDUFS4, PLEKHG2, INTS5, TTC7A, GEMIN7, TLCD3A, STAT5B, CNKSR1, FN1, SNCB,
ACTR10, GMFG, PTAFR

Decreased expression (93):
SULT1A2 CD6 SLC22A14 SCTR CDCP2 PPP1R12B GDA ROM1 CBLN1 CARD6 RXFP1 NDUFB9 CPB2 DPPA3 OR2AG1 COL15A1 MYBPC1 PRDM16 PRELP FAM167A CHADL MIP KCNT1 NACA2 COL9A1
PNLIPRP2 GDPD3 SPHKAP SPEF1 ORM2 SMIM45 SYT5 VCF2 CALR3 ZNF57 OSTN PIRT CD53 ALOXE3 FMO1 DCDC2B NDC80 ELMOD1 OXSR1 DHODH IKBKG ELOVL5 SLC25A20 EXOSC1 UBA52
ZNF785 F2R FLT3LG ESPN PNPLA3 ARF6 QRICH2 CAMK1G SP1 ARMC1 XPOT PDCD6IP PRKRIP1 VPS50 NGRN CMKLR2 LRRC19 MEF2B PDE6B KCND2 TMEM14A GPR135 CLGN GDPD5 SLC10A4
ZPBP PITPNM3 RRP12 SEC61A2 GSPT1 SLITRK4 HMGCR IRF3 TBC1D19 CCNQ HDGFL2 NUDT14 ARHGEF28 FUCA2 GALNT14 MANBA LIN7C SYT6
